Gene list: PF-543
Species: Homo sapiens
Database: Enrichr library LINCS L1000 Chem Pert Consensus Sigs
Set type: genes differentially expressed after treatment with a drug or compound
Resource: https://maayanlab.cloud/sigcom-lincs/#/Download

Up-regulated or higher (249):
PF4, MET, TKTL1, IFITM1, PMEL, NRN1, RPS4Y1, XYLT1, TMX4, DEPP1, MEIS2, PGD, LTBP1, MCM3AP, DEPTOR, CEACAM5, PGGHG, FBXL5, BTN3A3, ENPP4, TMEM255A, FDPS, SERPINI1, RGS20, SQLE,
PLCB1, HSPA2, WNT5A, SAT1, UTP14A, GPC3, KAZN, NADK, CLC, DBI, STUB1, DAAM2, AFP, LSM8, ADM, PLXNC1, TMEM158, LTF, HPGD, CHI3L1, MAGED1, BPGM, CXCL14, ADCY2, C2CD2,
DYNLT1, IFNAR1, IDI1, S100A12, CLCA2, MZB1, CIDEC, CHST1, UBE2J1, LAP3, DHCR7, NCF4, MAP7, GYG2, USP7, ARNT2, AKR7A2, PTGS2, GUSB, OLFM4, HMGB1, PRDX1, ALOX5, TPSB2, AUTS2,
ACLY, HBD, TENM3, PFKL, DACH1, NCALD, EIF4EBP2, PRPF4, SLC7A7, SLC14A1, ID4, ADCY1, SCG2, MCM6, CPA3, KDM3A, HBB, TNC, CEACAM6, BST2, SC5D, MGAM, PSMD4, CLU, TRIM29,
SNX5, RRBP1, PCYOX1, SCGB1D2, APOB, SIRT3, TIMP3, DSP, SSBP2, MSMO1, GCNT1, FBP1, GLDC, SCD, POU2AF1, LEP, PDIA6, TGFBR3, TALDO1, TOR1A, PPBP, PEPD, SDC4, GSTM3, POLA1,
RAMP3, CDC25B, PPP2R5A, GPRC5B, AGA, ANK2, EFHD1, SLC27A3, TM7SF2, STC2, WIPI2, GRIA2, KRT13, COL6A1, SULT1C2, DDR2, C2CD5, CHIT1, KRT15, MEIS1, SERHL2, ADIPOQ, XCL1, SLC29A1, GALE,
FCER1G, FDFT1, PCDH9, RANBP2, NAV2, CPB1, FGFR4, CCDC69, INPP4B, DLX2, POLR2L, SLC16A6, PRKAR2B, CD79A, SEMA4A, EPHA4, DNMT3A, KRT19, MMP12, NOP56, HOXB2, TYR, CHGB, ACSL1, PIGB,
CBX1, SCGB2A2, PFKFB3, BEX1, RBP4, STK38, CIRSR, CEMIP, VCAM1, QPCT, PTPRA, PCP4, PERP, JCHAIN, TOPBP1, CETN2, CXCR4, ADD3, COL6A3, SERPINE1, GPM6B, HACD3, DHRS2, TUBB2B, CLIC3,
PIP, G0S2, AZGP1, PILRB, FAIM, GCH1, MAP3K5, NTRK2, SNX11, NUDCD3, HNMT, TFB1M, CD52, FGFR3, PCNA, DSTN, GPATCH8, KRT23, PPP1R1A, PLAAT3, POLR3K, LRRC17, PBX3, RGS4, NSDHL,
COL1A2, DIP2C, HMGCR, HEY1, LSS, HILPDA, SHOX2, TRIB2, PAPSS2, MLC1, MREG, CALML3, HMGCS1, CST7, INSIG1, SLC2A3, CYP51A1, PGRMC2, NTS, PSMB9, SERPINE2, PCSK1, TM4SF1, PLIN1

Down-regulated or lower (242):
ABCA8, ABCB1, ABCB4, ABCG2, ACAT1, ACTA2, ACTN1, ADAM28, ADAMTS1, ADH1C, ADRB2, AKAP12, ALCAM, AQP8, AREG, ARG2, ARHGAP29, ARHGAP44, ASPN, ASRGL1, ATP5F1D, ATP6V1D, AXL, BAD, BAG2,
BCL3, C4BPA, CA2, CCDC86, CCN1, CCNB1, CCNB1IP1, CCNB2, CCND2, CCP110, CD200, CD93, CDCP1, CDH2, CDK2AP2, CDKN1A, CHMP2B, CLCA4, CNN2, COL4A5, CPS1, CRK, CRP, CXCL12, CXCL13,
CYP2J2, DAP, DCHS1, DEGS1, DMD, DPYSL2, DSE, ECI2, EDN1, EEF1A2, EGR1, EIF5A, ELK3, EMX2, ENPP1, EPCAM, EPHA2, EPHB2, ETV5, EVI2A, EVL, EXOSC4, F2RL1, FAS, FGL1,
FRMD4B, FRZB, FSCN1, GALNT14, GAS6, GCLM, GDF15, GGH, GNG12, GOLM1, GOT1, GPA33, GPR183, GPX1, GSN, GULP1, HACD1, HDAC2, HMOX1, HOMER2, HS3ST1, HSD17B2, HSD17B4, HTATIP2, IFI27,
IFRD2, IGF1, IL6R, JPT1, JUP, KCNK1, KCTD12, KLK10, KLK6, KRT14, KRT7, KRT8, LAMC2, LBH, LCMT1, LDOC1, LGALS4, LPAR6, LTBP3, MAF, MAOA, MEF2C, METRN, MICALL1, MLLT11,
MS4A12, MT1E, MT1F, MT1G, MT1H, MT1HL1, MT1M, MTDH, MTUS1, MYO1B, NAAA, NCAM1, NMU, NNMT, NOTCH1, NPDC1, NRXN2, OPLAH, OSMR, P2RY14, PADI2, PDLIM2, PFKP, PLA2G2A, PLEK2,
PLK2, PLPP1, PLPP2, PLSCR4, PMAIP1, PMEPA1, PPP1R14B, PRKX, PROM1, PTGER4, PTN, PTP4A1, RAB31, RAMP1, RARRES1, RBM47, RBP1, RCN2, RELN, REV3L, RFX5, RGS10, RHOF, RIPOR2, RPS27L,
RPS6KA2, SAC3D1, SAMHD1, SCNN1A, SECTM1, SEMA3F, SERPINA3, SERPINA5, SERPINF1, SESN1, SF3A2, SGCB, SHB, SHC1, SLC16A1, SLC1A1, SLC25A46, SLC38A1, SLC38A2, SLCO1B3, SLCO2A1, SNAI2, SORBS3, SOX17, SPINT2,
SPP1, SRPX, SSR3, ST6GAL1, STX3, TBXA2R, TESC, TFPI, TGFA, TGFB1I1, TGFBI, TGFBR2, TGM2, THBS1, THBS2, TIAM1, TMEM223, TMPRSS2, TMSB15A, TPBG, TPM4, TRAF4, TRIAP1, TRIM22, TRIM36,
TSC22D1, TSPAN8, TUBB6, UGT2B15, VDR, VPS51, WASHC4, WSB2, XPOT, YBX3, YWHAE, ZBED2, ZC3H12A, ZG16, ZMAT3, ZNF586, ZYX
